Gene set: NVP-BHG712_HS-578T
Species: Homo sapiens
Database: Harmonizome dataset Tahoe Therapeutics Tahoe 100M Perturbation Atlas
Description: NVP-BHG712 perturbation in HS-578T cell line (Tahoe Therapeutics)
Set type: drug perturbation
Association: gene-drug perturbation associations by differential expression of gene following drug perturbation
Measurement: gene expression by RNA-seq

Increased expression (100):
COL6A3, FN1, MYH9, PLEC, CDH13, EXT1, ASPH, EEF2, NKAIN3, FBN1, AHNAK, ITGA2, COL5A1, LAMC1, WWTR1, PDE4D, VCL, LPP, GOLGB1, PRELID2, DST, ATXN1, HMGA2, HSPA8, NAV2,
IGFBP3, KCNMA1, SPOCK1, MACF1, GLIS3, PSD3, ST3GAL1, FLNA, PPP1R15A, SPTBN1, DCBLD2, PDLIM5, DYNC1H1, AGAP1, MAP4K4, ANKRD11, PDIA5, EIF4H, ARHGAP22, HLA-C, ITGB1, ZBTB38, LHFPL2, LOC112694756, ANTXR2,
SMYD3, HIVEP2, DOCK5, HDLBP, AP2M1, CAVIN1, RRBP1, COL4A2, MICAL2, ZSWIM6, EGFR, FBXL7, SORBS2, RPS3, AGO2, BBS9, GBE1, ACTG1, GFPT2, RABGEF1, RFX8, DPYSL2, APP, PGM3, SPSB1,
NHS, HDAC9, SAMD4A, MAGI2, TTC3, FBXL13, ASAP1, ENO1, FNIP1, PALM2AKAP2, NAV1, SRRM2, SLC6A6, MBNL1, CENPF, MYO1E, PICALM, SQSTM1, FAM107B, NFE2L1, ZMIZ1, EFNA5, CDK13, RPL3, PRRC2A

Decreased expression (100):
GAPDH, SPARC, SERPINE1, COL1A1, CXCL8, MT2A, VIM, TIMP3, TMSB10, IER3, NDRG1, PABPC1, PTMA, P4HB, HSP90B1, ATP13A3, COL1A2, MARCKS, FTL, CADM1, MT1X, HSPA5, FTH1, F3, NAMPT,
UBC, CYB5R3, RPS6, PFN1, ZNF292, HILPDA, GOLGA4, WASF2, TMEM158, SETD5, MAP1B, P4HA1, INHBA, HLA-B, ELL2, ADM, PLOD2, LGALS1, S100A10, FNDC3B, S100A9, PKM, POTEF, SQLE, TIMP1,
USP3, IL6, POSTN, UBR5, UBA6, UGCG, CCNL1, TRAM1, ZFP36L1, RICTOR, S100A6, ITGA5, TFPI, DLG1, RPL8, SERPINE2, TGFBI, RBPJ, LY6E, B2M, QKI, TPM2, IFITM3, TRIO, RPL28,
RLF, LMAN1, KHDRBS1, CHCHD2, EIF4A1, RPS11, RNF145, CD99, ERO1A, LDHA, IFI6, LOX, NPEPPS, HLA-A, ADAM17, MRPS6, WSB1, TFG, HMGA1, SH3BGRL3, FAM162A, KMT2E, PDIA3, PNRC1, SEPTIN7
